Organism: Homo sapiens
Source: Enrichr library LINCS L1000 Chem Pert
Set type: genes differentially expressed after treatment with a drug or compound
Resource: https://clue.io/

Up-regulated or higher (11):
- ACSL1 (acyl-CoA synthetase long chain family member 1)
- CCNB1IP1 (cyclin B1 interacting protein 1)
- EPCAM (epithelial cell adhesion molecule)
- FABP4 (fatty acid binding protein 4)
- GATA3 (GATA binding protein 3)
- PDGFRL (platelet derived growth factor receptor like)
- PIGB (phosphatidylinositol glycan anchor biosynthesis class B)
- RGCC (regulator of cell cycle)
- SFRP1 (secreted frizzled related protein 1)
- SH3YL1 (SH3 and SYLF domain containing 1)
- SPTBN1 (spectrin beta, non-erythrocytic 1)

Down-regulated or lower (13):
GPX2, ADGRG2, NRIP1, GSPT2, FN1, SFN, UGT2B17, ATF5, FGFR2, RGS1, SLC7A11, POSTN, ID1

Set: LJP006 BT20 3H-JW-7-24-1-0.37
